# OLIG1

Organism: Homo sapiens
Source: Harmonizome dataset LINCS L1000 CMAP CRISPR Knockout Consensus Signatures
Set type: gene perturbation
Association: gene-gene associations by differential expression of gene A following perturbation of gene B
Measurement: gene expression by L1000 assay

oligodendrocyte transcription factor 1.  (NCBI Entrez Gene Database, 116448)

Increased expression (250):
ZNF589 ADH1B EPCAM AKR1C3 ADIRF FZD5 AGR2 ABCA8 KRT19 ALDH1A1 IL17RB PAGE4 CDH1 MT1E CCL19 MAP7 PTGIS ENPP2 ATP1A2 SCGB2A1 MT1M DEPTOR MS4A12 SCGB1D2 LMO3
CRABP1 MUC2 ANPEP BTG2 SERPINF1 CA4 TFF3 OGN SI ORC1 IL1R1 PLN MT1G PLA2G2A BEX1 COQ8A NLRP2 MDK SNAP25 CES1 HCRT APOA1 PTPRN2 LGR4 MT1F
SOX17 CXCL13 TDP2 GCG CD52 AQP8 DPP4 CHRDL1 MICAL2 GPC3 CPE MFAP2 CRIP1 TIMP1 ESRP1 TADA2A STK39 SPARCL1 UGP2 APOB NKX2-1 TMC5 ADAMDEC1 SST SLC26A3
GPA33 MEP1A TSPAN8 MYH11 IARS2 FABP6 EIF5B RNASE1 SPON1 CD38 PCP4 PCK1 SLC16A1 ZG16 ASS1 SFRP4 PNN LGR5 E2F2 KRT8 CD320 NECTIN3 CDC42 LIN28A SLC15A2
HYOU1 HEPH RPS4Y1 ACSL5 PKP2 NEK3 PGC AOC3 L1TD1 CTSZ SELENBP1 NANOG APOH PCSK1 KRT20 PTGER4 MFAP5 ST14 EDN3 LGALS4 COL4A5 ZFP36L2 ELAPOR1 IGF2BP3 HOXB6
SFTPA2 LEFTY1 FXYD6 KRT18 TMT1A TCEAL2 PCK2 CACNA2D2 TGIF1 GDF3 CDH17 PCSK5 SSPN RARRES2 PARM1 RESF1 ACKR1 ARL4A S100A10 CYP1B1 PSRC1 PEG3 ARHGAP44 ARNT2 SLC27A3
SPOCK1 ADIPOQ FOXA2 CD2AP GREB1 CHN2 ADAP1 SERPINA5 ACOT13 SOX13 CLIC2 ALB DNALI1 MSH2 ASRGL1 SERPINA1 GALNT12 STMN2 MAOB SPINK1 AMDHD2 MYO1A PNMA1 UBE2E3 GULP1
ANG DDR2 PDE9A SFTPB PRKCB EIF5 NR1H3 C3 NIT1 TPSAB1 UCHL1 OAT ANXA4 TP53I3 FILIP1L PLPP2 PDGFRL NOX1 WFDC2 CCL21 RAD23B EPB41L4B AKR1C1 INSM1 ZNF232
P2RX5 ANK2 ARHGAP15 NUDT11 COL4A6 FTH1 SNRPA HGD IKZF1 TCIM CEACAM7 HNRNPA3 DPT NFE2L3 KCNAB1 TFF1 CHKB GUCA2A VIL1 FHL1 STX4 BAG2 DCLK1 SHC1 CAV1
SLC35D2 GCNT3 TRAPPC3 LGSN POLI MSMB C14orf132 IFT57 PLOD2 STXBP6 METTL3 GZMB ARG2 GUCA2B THBS1 PSMA1 TOX FAM117A EPS8L3 FBLN1 ANKRD40CL CALML4 TPD52 TCP1 FABP4

Decreased expression (250):
S100A8, S100A9, AQP3, KRT14, CSTA, TCN1, SLPI, MEF2C, S100A2, TMEM45A, DEFB1, IL1RN, TACSTD2, HOXC6, KRT17, LY6D, CXCL8, TNFSF10, BBOX1, PDZK1IP1, SPRR1B, S100A7, TRIM29, SRGN, CRYAB,
RCAN1, S100A12, LCN2, LYPD3, CLTB, PI3, HSPA1A, ZMAT3, KRT16, KYNU, TRIM16, ALOX5AP, KRT13, CXCL1, IFIT3, LAPTM5, SPRR2B, KRT1, S100P, ACSL1, SPRR1A, MEF2A, HOXC10, TM4SF1, KRT6A,
KLK10, FOXC1, CLCA2, LYZ, PLAT, SLC6A14, LMO2, KRT23, KRT15, CHST15, RRAGD, KRT6B, TPM4, PLAUR, GATM, KRT5, PLK2, SPRR3, MMP7, STC1, KRT10, LBH, CHI3L1, FCGR3B, KAZN,
IDH2, TYROBP, RGS4, NUSAP1, COG2, MAFB, CLEC11A, PJA2, REEP1, COPS7A, RHCG, TUFT1, DSC2, CCN2, IFI44, TBC1D4, PIP, KLK11, IL6ST, EVI2A, CTSG, DEGS1, IFI44L, NFE2L2, F2R,
CALML3, TGM1, SERPINB2, USP18, GARRE1, VNN1, IFIT1, H1-0, KLK5, PLBD1, RHOB, PPBP, RNASE3, SNAPC1, RTN2, CD93, SGK1, TM9SF3, ASAP1, UFM1, LOXL2, TSPO, FCGR2A, RUNX1, PRG2,
CENPE, IFITM2, GLTP, LYPD1, CDCA4, MAP4K4, CHPT1, KLK7, ARG1, CBR3, FCER1G, CYBB, CX3CR1, MARCKSL1, SORBS2, DSG1, LST1, BGN, GRN, RAB14, PCCB, WNT5A, PKP1, REEP5, ALDOA,
CD82, PLK1, DCAF10, TGFA, RGS1, SERPINB4, MNDA, TBC1D9, BLVRB, STOM, UBE2S, CRABP2, RNF167, PKM, TBX2, HSPA4L, RAPGEF2, SLURP1, GNE, CLC, SQOR, TP63, NDRG1, AOPEP, SERPINB3,
WWC2, PLXDC1, NREP, BID, P4HA1, MLLT11, KRR1, HAL, MICALL1, PKIA, BBLN, IVL, FRS2, SVIL, CDKN2D, ARMCX3, PRRG1, IFIT5, NR2F2, FERMT2, CTSH, LEF1, TUBA4A, ARAP2, BCL3,
SHCBP1, FXYD2, ZKSCAN1, HOMER1, PDZD8, CITED2, FXYD3, DDX10, CD14, KCNJ15, PDLIM4, NOTCH3, CALML5, NIP7, HLTF, KLHL21, GADD45B, CHD1, CSF1R, WWC1, C1QB, ARHGEF28, ATAD2, PIEZO1, PLIN3,
MX1, LIMA1, MAB21L2, ALDH8A1, HERC5, SCAND1, DKK1, FOSL2, FJX1, ACTN4, KLK8, KIF20A, BCL2A1, IL7R, LILRA2, RANBP6, SCEL, MB, ITGB2, TMPRSS11D, CA12, KCTD5, ALDH3B2, PPP1R3C, FABP7

Link: https://ncbi.nlm.nih.gov/gene/116448
